FAM199X
Homo sapiens, Harmonizome dataset CM4AI KOLF21J CRISPRi Gene Perturbation Atlas

family with sequence similarity 199, X-linked.  (NCBI Entrez Gene Database, 139231)

Set type: gene perturbation
Association: gene-gene perturbation associations by differential expression of gene A following perturbation of gene B
Measurement: gene expression by RNA-seq

Increased expression (247):
SLC25A41, VSIR, FCRLB, RAMACL, CHIT1, UTS2, VWA7, SPNS3, ST18, AKNAD1, RSPH4A, GCM2, ADAMTS15, PEAK3, VTCN1, DPRX, ZNF324B, OR10A2, ZDHHC11B, CES3, DRC5, TMC3, CIMIP4, C1orf87, TLR7,
CIMAP1B, PTH1R, OR52N5, CHST5, MAGED4, DMRTC1B, TNIP3, OR52E5, ADAD1, RNF39, SLC22A9, GABRA6, PLCH2, NR4A3, SAG, C1QTNF9B, LMNTD1, CFAP119, MYL4, G6PD, CXCL13, TMEM72, OXT, HLA-DRB1, OR1L6,
ELOVL3, PRDM12, OR6F1, SLC2A7, RGPD4, GALR3, GFI1, OR51M1, ZNF705D, ARL14EPL, LY86, APOBEC4, CCR3, PDILT, SYCP1, FPR2, BPIFA2, ELAVL4, ATP13A4, ACOT1, EXOC3L1, KCNAB1, CLDN5, MAGEB3, SIM2,
CHRD, NAPSA, MOV10L1, PRG4, CSAG1, HNF1B, TM4SF20, PNMA5, DLK2, OSGIN1, PI16, GPR151, TMEM151A, TM4SF1, NDST4, SCGB3A1, CD14, DUXB, GPR52, GPR55, OLAH, FGF7, SPMIP10, H3C14, PCDHA11,
IL40, PCDHGA4, TRIM50, PAGE4, SH2D4B, SERINC4, WFDC9, SLC7A9, KLHL41, TIGD3, DUOX2, MUCL3, C11orf97, EFCAB3, TEX46, SLC17A8, PRRT1B, RPS21-DT, GOLGA8S, GOLGA8K, ZNF831, CXorf58, PPP1R27, TEX53, CASQ2,
SERPINB8, TYR, CAPSL, PFN4, BCL2L15, EXOC1L, UBXN10, WWP1, SDS, TP63, CFAP206, RGS13, RAD21L1, OSER1, CCDC198, SERPINC1, HTD2, FOXG1, CFAP65, CACNG3, ISLR2, R3HDML, SPATS1, RBP4, DSPP,
ARX, SOST, HRG, LRRD1, CCDC83, ACRBP, XCR1, ALLC, CPLANE2, CCDC190, ELOA2, CPO, ATP5MGL, DEFB131B, SLC25A52, MR1, RTL5, KMO, RTN4RL1, CHAT, LRRC74B, CHRM1, CBLIF, TBC1D21, MSANTD5,
ZNF221, CACNG2, ST8SIA4, ABHD6, IGSF6, NES, MTOR, BTG1, LAMB1, SLC16A2, HDAC8, LMBR1, H1-4, CNEP1R1, TTYH2, RIOK2, RPL10, USP3, LRCH4, ECH1, SUSD1, BMAL2, NFE2, C6orf58, LRRC56,
POF1B, GJB1, THUMPD2, DIAPH2, RPS17, SIAE, MPDU1, INCENP, GFOD2, EFNA4, NOCT, MIMS2, KCNC2, IRF8, CAPS, ZNF691, ASPM, IMMT, IFT25, KCNQ2, IFT140, FUOM, ZMAT4, INTS12, ACAA2,
ATP6V0E2, PTPRQ, RBM20, OXTR, SDF4, CSF1, NLGN1, IL34, PALD1, KPNA3, C21orf58, NUB1, RIC3, SPIN1, WDR89, ATRN, SLC27A6, LRWD1, RNF208, CXCL17, SIVA1, RCOR2

Decreased expression (141):
- PRSS51 (serine protease 51)
- ADAMTSL4 (ADAMTS like 4)
- GLIPR1 (GLI pathogenesis related 1)
- KCNK17 (potassium two pore domain channel subfamily K member 17)
- BTNL2 (butyrophilin like 2)
- LBHD1 (LBH domain containing 1)
- CXCR2 (C-X-C motif chemokine receptor 2)
- GPR19 (G protein-coupled receptor 19)
- EPOP (elongin BC and polycomb repressive complex 2 associated protein)
- PCDHA6 (protocadherin alpha 6)
- HSPA1L (heat shock protein family A (Hsp70) member 1 like)
- ZKSCAN2 (zinc finger with KRAB and SCAN domains 2)
- TIE1 (tyrosine kinase with immunoglobulin like and EGF like domains 1)
- CBFA2T3 (CBFA2/RUNX1 partner transcriptional co-repressor 3)
- BMP2 (bone morphogenetic protein 2)
- LHX6 (LIM homeobox 6)
- LRRC63 (leucine rich repeat containing 63)
- ANGPTL6 (angiopoietin like 6)
- OVCH1 (ovochymase 1)
- RGPD5 (RANBP2 like and GRIP domain containing 5)
- TEX38 (testis expressed 38)
- C9orf152 (chromosome 9 open reading frame 152)
- OR14A16 (olfactory receptor family 14 subfamily A member 16)
- SCARA5 (scavenger receptor class A member 5)
- GABRA1 (gamma-aminobutyric acid type A receptor subunit alpha1)
- SLC16A6 (solute carrier family 16 member 6)
- TSPAN16 (tetraspanin 16)
- NOTO (notochord homeobox)
- TYMP (thymidine phosphorylase)
- ASB14 (ankyrin repeat and SOCS box containing 14)
- TFPI2 (tissue factor pathway inhibitor 2)
- MSMP (microseminoprotein, prostate associated)
- OR2AG2 (olfactory receptor family 2 subfamily AG member 2)
- STKLD1 (serine/threonine kinase like domain containing 1)
- CEL (carboxyl ester lipase)
- SBSN (suprabasin)
- DHH (desert hedgehog signaling molecule)
- LRRC26 (leucine rich repeat containing 26)
- INCA1 (inhibitor of CDK, cyclin A1 interacting protein 1)
- COL6A1 (collagen type VI alpha 1 chain)
- KLK5 (kallikrein related peptidase 5)
- SIAH3 (siah E3 ubiquitin protein ligase family member 3)
- EMILIN2 (elastin microfibril interfacer 2)
- H4C9 (H4 clustered histone 9)
- AURKC (aurora kinase C)
- SLC45A1 (solute carrier family 45 member 1)
- CYP7B1 (cytochrome P450 family 7 subfamily B member 1)
- EPHA6 (EPH receptor A6)
- KIRREL1 (kirre like nephrin family adhesion molecule 1)
- FAM199X (family with sequence similarity 199, X-linked)
- ACHE (acetylcholinesterase (Yt blood group))
- NATD1 (N-acetyltransferase domain containing 1)
- GLA (galactosidase alpha)
- EMC9 (ER membrane protein complex subunit 9)
- ICE1 (interactor of little elongation complex ELL subunit 1)
- TNS1 (tensin 1)
- PPT2 (palmitoyl-protein thioesterase 2)
- CSTF1 (cleavage stimulation factor subunit 1)
- SLC2A8 (solute carrier family 2 member 8)
- MYL11 (myosin light chain 11)
- FAAH (fatty acid amide hydrolase)
- ZNF430 (zinc finger protein 430)
- LSM3 (LSM3 homolog, U6 small nuclear RNA and mRNA degradation associated)
- GRB2 (growth factor receptor bound protein 2)
- ICOSLG (inducible T cell costimulator ligand)
- ARHGAP11B (Rho GTPase activating protein 11B)
- GREB1 (growth regulating estrogen receptor binding 1)
- RENBP (renin binding protein)
- GRIP1 (glutamate receptor interacting protein 1)
- CDH12 (cadherin 12)
- CLEC2D (C-type lectin domain family 2 member D)
- PPCDC (phosphopantothenoylcysteine decarboxylase)
- ADAM11 (ADAM metallopeptidase domain 11)
- TBKBP1 (TBK1 binding protein 1)
- NOL3 (nucleolar protein 3)
- ZIC3 (Zic family zinc finger 3)
- CDC42BPB (CDC42 binding protein kinase beta)
- SAXO4 (stabilizer of axonemal microtubules 4)
- HCN2 (hyperpolarization activated cyclic nucleotide gated potassium and sodium channel 2)
- RPL38 (ribosomal protein L38)
- STK10 (serine/threonine kinase 10)
- LRRC37A3 (leucine rich repeat containing 37 member A3)
- ZBED8L (ZBED8 like)
- P4HA1 (prolyl 4-hydroxylase subunit alpha 1)
- ANKRD27 (ankyrin repeat domain 27)
- RAB27A (RAB27A, member RAS oncogene family)
- GALNT18 (polypeptide N-acetylgalactosaminyltransferase 18)
- JAKMIP1 (janus kinase and microtubule interacting protein 1)
- ANKRD7 (ankyrin repeat domain 7)
- ZNF517 (zinc finger protein 517)
- CFAP298 (cilia and flagella associated protein 298)
- PBXIP1 (PBX homeobox interacting protein 1)
- KCNK10 (potassium two pore domain channel subfamily K member 10)
- KDM2B (lysine demethylase 2B)
- TOP3B (DNA topoisomerase III beta)
- ZNF521 (zinc finger protein 521)
- SFRP1 (secreted frizzled related protein 1)
- FAM234A (family with sequence similarity 234 member A)
- SLC12A6 (solute carrier family 12 member 6)
- RMC1 (regulator of MON1-CCZ1)
- TBC1D4 (TBC1 domain family member 4)
- SPECC1L (sperm antigen with calponin homology and coiled-coil domains 1 like)
- TRMT2A (tRNA methyltransferase 2A)
- RBMXL1 (RBMX like 1)
- ATP1A1 (ATPase Na+/K+ transporting subunit alpha 1)
- TSGA10IP (testis specific 10 interacting protein)
- EBF4 (EBF transcription factor 4)
- SHC2 (SHC adaptor protein 2)
- ARTN (artemin)
- RALGAPA2 (Ral GTPase activating protein catalytic subunit alpha 2)
- MAPKAPK3 (MAPK activated protein kinase 3)
- DYSF (dysferlin)
- ZMYM2 (zinc finger MYM-type containing 2)
- FAM174A (family with sequence similarity 174 member A)
- FBXL5 (F-box and leucine rich repeat protein 5)
- SMIM10 (small integral membrane protein 10)
- ZFP36 (ZFP36 zinc finger CCCH-type)
- ARID5A (AT-rich interaction domain 5A)
- ZNF404 (zinc finger protein 404)
- ZNF792 (zinc finger protein 792)
- PLK5 (polo like kinase 5 (inactive))
- KCNE5 (potassium voltage-gated channel subfamily E regulatory subunit 5)
- C16orf89 (chromosome 16 open reading frame 89)
- HTR7 (5-hydroxytryptamine receptor 7)
- COX17 (cytochrome c oxidase copper chaperone COX17)
- ACSS3 (acyl-CoA synthetase short chain family member 3)
- MAN2A2 (mannosidase alpha class 2A member 2)
- SH3RF2 (SH3 domain containing ring finger 2)
- CACNB1 (calcium voltage-gated channel auxiliary subunit beta 1)
- ADAM22 (ADAM metallopeptidase domain 22)
- TRIAP1 (TP53 regulated inhibitor of apoptosis 1)
- IBTK (inhibitor of Bruton tyrosine kinase)
- TFE3 (transcription factor binding to IGHM enhancer 3)
- ARSA (arylsulfatase A)
- RAP2A (RAP2A, member of RAS oncogene family)
- CDK6 (cyclin dependent kinase 6)
- CTNND2 (catenin delta 2)
- PSEN2 (presenilin 2)
- SYTL1 (synaptotagmin like 1)
- FBLIM1 (filamin binding LIM protein 1)
- ERLEC1 (endoplasmic reticulum lectin 1)
